E11 Control Prmt5Cko Forelimbs GSE79487 1
Mus musculus, Enrichr library RNAseq Automatic GEO Signatures Mouse

Study: GSE79487
Set type: genes differentially expressed between conditions of a GEO RNA-seq study

Up-regulated or higher (250):
Aaas, Abcb6, Acbd3, Aen, Afdn, Ak1, Alkbh1, Alyref, Ano3, Anp32b, Aprt, Arap2, Arhgef5, As3mt, Atg16l1, Atp13a1, Atp5mc1, Baiap2, Bax, Bbc3, BC049715, Bloc1s2, Bltp3b, Brix1, Btbd19,
C1qb, C1qbp, C3ar1, Cabin1, Ccdc106, Ccdc47, Ccng1, Cd44, Cdc34, Cdk6, Cdkn1a, Cgref1, Cpa2, Cpne1, Csf1r, Dapk1, Dcaf4, Dcxr, Ddias, Ddit4l, Ddx18, Ddx23, Ddx39a, Ddx3y, Ddx41,
Ddx55, Def6, Dglucy, Dhx33, Dhx35, Dis3, Drg2, Dzip1l, Eda2r, Eed, Ei24, Eif2s1, Eif2s3y, Eif3l, Eif4a3, Eif4b, Eif4g1, Eif5a, Enoph1, Ercc5, Ermard, Etf1, Etv5, Exoc4, Far2,
Fas, Fbxl5, Fdx2, Fgfbp3, Fhip1b, Fpgt, Gemin5, Gga3, Ggta1, GM10718, GM10719, GM10720, GM10722, GM10800, Gm11839, GM15662, GM28285, Gne, Gnl3, Gramd1a, Grem1, Gria3, Grip1, Grwd1, Gtf3c1,
Gtse1, Hmgcll1, Hspa4, Hspa9, Hspd1, Hspe1, Ing5, Inka2, Itpripl1, Ivns1abp, Kank4, Kctd6, Kdm5d, Kifc1, Kifc5b, Klhdc7a, Kpna2, Lars2, Lilrb4a, Lrrfip1, Magoh, Mak16, Map3k20, Mapk7, Mapkapk3,
Marchf5, Mdm2, Mettl13, Mettl16, Mns1, Mpeg1, Mrc1, Mrpl28, Mrpl35, Mrps18b, Mrto4, Mtbp, Mthfd1, Mtus1, Mybbp1a, Mybl1, Mycn, Myo1f, Naa25, Nat10, Neurl4, Nhp2, Nifk, Nme1, Noc2l,
Nol6, Nolc1, Nsun2, Nucleolin, Nup88, Orc4, Oser1, Pa2g4, Pabpc4, Pank4, Pde7a, Pelp1, Phb2, Phlda3, Pidd1, Piezo1, Plpbp, Plxna1, Polr1b, Ppan, Pprc1, Prdm15, Prpf3, Prpf39, Prpf4,
Prpf8, Psrc1, Ptbp2, Ptch1, Ptpn14, Pum3, Rbm33, Rev1, Rhbdf2, Rheb, Rnf169, RP23-179K7.3, RP24-229E19.1, Rpl12, Rpl41, Rprm, Rps18, Rps27l, Rrp12, Rrp7a, Safb, Safb2, Sart1, Sart3, Cd36,
Sec14l5, Selenoo, Serpine2, Sesn2, Sf3b3, Slc19a2, Slc27a3, Smndc1, Snapc4, Snrnp200, Spry1, Spry4, Srek1, Srsf11, Stab1, Stip1, Supt6, Susd6, Svop, Taf1d, Tcerg1, Polk, Tfap2c, Thrap3, Timm23,
Tnfrsf10b, Tomm20, Tomm40, Trp53, Trp53inp1, Ttll4, Tut1, Txnl4a, Tyw5, Unk, Uqcrfs1, Usp11, Usp16, Usp36, Usp48, Uspl1, Utp20, Uty, Wbp11, Wdr43, Whrn, Yme1l1, Zc3h18, Zfp365, Zmat3

Down-regulated or lower (250):
2610008E11Rik, 2810408A11Rik, Abat, Abca5, Acadvl, Adamts5, Adgrl3, Ahsa2, Alcam, Angptl2, Antxr2, Apeh, Aplp1, Arvcf, Asah1, Atrnl1, Bad, Bcas3, Bmf, Bmpr1b, Cacna1h, Ccdc136, Ccnd2, Ccng2, Cdc42ep4,
Cdk19, Chid1, Chmp1a, Chmp2b, Chrdl1, Cnn3, Cntnap3, Cog5, Col16a1, Col1a1, Col4a5, Col5a2, Col9a1, Cpq, Csad, Csrp2, Ctps2, Dctn2, Ddah2, Ddx17, Ddx3x, Dhrs1, Dhrs4, Dnaaf9, Dst,
Ebf1, Edem3, Efcab11, Eif2s3x, Eme2, Emp2, Eomes, Nbl1, Fat4, Fgfr2, Fkbp14, Flna, Flot1, Flrt2, Flywch2, Foxp1, Fstl1, Fxyd6, Fyco1, Gab1, Gas2, Gdf5, Gm11868, Gm21748, GM21860,
Gm26992, Gm5641, Gm6206, Gpc3, Gprasp2, Gpt2, Grb10, Gsc, Gsta4, Gstm7, Gulo, Gulp1, H1f0, H2ac25, H3f3b, Hacl1, Haghl, Hdac3, Heph, Hmcn1, Hook3, Hs3st3a1, Hs3st3b1, Hsd17b4, Idh1,
Idh2, Ift43, Ift52, Il6st, Ilk, Inpp5k, Irx1, Kalrn, Kank1, Kcnmb4, Kdm1b, Kdm5c, Kdm6a, Kera, Kpna2rt, Ldhb, Loxl1, Loxl2, Lpar1, Lrba, Maged2, Man2b1, Ebf3, Mbnl2, Mecom,
Megf6, Mfap4, Mid1, Mier3, Mkrn1, Mmp11, Mme, Mpdu1, Mpnd, Mturn, Mxd4, Naxd, Ncam1, Ndrg2, Nedd4, Nelfcd, Nfib, Nicol1, Nipsnap1, Nlrp5-ps, Cnp, Nqo1, Nrep, Nudt14, Ogt,
Olfml3, Os9, Osr2, Pcdhb22, Pcmtd1, Pcmtd2, Pde9a, Pdgfra, Pdp1, Pdxdc1, Pgghg, Pgm5, Phka1, Piezo2, Pik3r3, Plekha8, Plin3, Pnck, Pnkp, Pnrc2, Ppdpf, Ppm1l, Ppp2r3a, Prdx2, Prmt5,
Psd3, Ptgr1, Ptpdc1, Ptprs, R3hdm4, Rabac1, Rasl11b, Rbmx, Rdm1, Rftn2, Rhpn1, Rimklb, Rin2, Rnaseh2c, Rnasel, Rnf122, Robo2, Rspo3, Scrn1, Scx, Sec23a, Sec24d, Serinc2, Sgk1, Sh3bgrl,
Shisa2, Slc25a11, Slc27a1, Slc4a8, Smim14, Snn, Snx29, Sox6, Sp4, Spaca6, Spag9, Specc1l, Sppl2a, Stmn1, Stxbp4, Sulf1, Syne2, Tceanc, Tcf19, Tdrd3, Tgfbi, Tgfbr1, Thbs3, Tkfc, Tmem151b,
Tmem176b, Tmtc2, Top2a, Top2b, Tprg1l, Trp53inp2, Trpm5, Tsc22d1, Ttc3, Tubgcp6, Ulk2, Usp22, Vamp7, Vill, Vim, Vps13b, Vps39, Vwa8, Wbp1, Wfikkn2, Ypel1, Ypel5, Zfand4, Zfp397, Zfp521
